Organism: Homo sapiens
Source: Enrichr library L1000 Kinase and GPCR Perturbations
Set type: genes differentially expressed after knockdown, knockout, mutation or overexpression of the named gene
Resource: https://clue.io/

Up-regulated or higher (300):
AAK1, ACSL6, ACTR10, ADAMTS3, ADCY1, ADCY2, ADCY9, ADGB, ADRB1, AKAP5, ALX4, AMHR2, AMOT, ANKMY1, ANKRD26, ANKS1B, ANXA7, ARNT2, ASIP, ASTN1, ATP10A, ATP2B3, ATP5PB, ATXN3, B3GAT1,
BABAM1, BMP6, BMPR1B, BTBD7, BTK, BTN2A3P, C14ORF56, C1D, C2CD5, C5AR2, CACNA1I, CACNB1, CACNG3, CAMK2A, CCDC33, CD86, CDC45, CDH8, CDKL3, CDX4, CENPO, CES1, CFAP410, CFAP70, CHAD,
CHRNA10, CIITA, CLCN5, COL14A1, COQ3, COX10, COX7B, CPLANE2, CRYBB2P1, CSGALNACT1, CSRP1, CTH, CYP4F2, DBH, DCAF4, DDN, DDO, DDX27, DDX49, DGCR5, DHODH, DLGAP1, DLGAP2, DLX6, DNAH3,
DOP1A, DPF3, DPH5, DRD4, DTNB, DYNC2LI1, E2F2, EGOT, EIF2B3, ELAC1, ELK1, ELP6, EPB41L1, EPHB2, ERC2-IT1, ERICH1, FAM182B, FAM76A, FARS2, FAS, FBXW4P1, FMO6P, FOXL1, FOXN3, FSTL4,
FXYD7, GEMIN7, GK, GNAO1, GPR75, GPT, GRIA3, GRIN2B, GRIN2C, GRIP2, GRM7, H1-1, H2BC15, HADH, HEMK1, HGF, HGFAC, HMG20B, HOXD12, HOXD9, HPCA, HRH3, HTR5A, IFT46, IGHG1,
IKZF4, IL21, IRS4, KALRN, KAZALD1, KCNA2, KCNC2, KCNC3, KCND3, KCNG1, KCNJ9, KCNMA1, KCNQ1, KCNV1, KEL, KLF1, KLF12, KLHL22, KLHL29, KRABD4, KSR1, LARP7, LLPH, LOC100507424, LOC339290,
LPA, LPAL2, MAGEB1, MAK16, MAPK4, MATN1, MATN4, MEG3, MEPE, MGC12488, MRE11, MRPL40, MTHFR, MTMR10, MYCNOS, N4BP2L1, NAG18, NCAPH2, NECTIN1, NEK1, NEUROD4, NMUR1, NOL10, NOS2, NPAS1,
NPAS3, NPTXR, NTN3, NTRK3, NUDCD3, NUDT6, NUDT7, OR7E19P, OVOL2, OXT, P2RY6, PARD6A, PARP16, PDE10A, PDE6A, PDLIM4, PFDN4, PHC3, PHF24, PHLDB1, PHYHIP, PIBF1, PIN1P1, POT1, POU3F1,
POU6F1, PPP4R4, PRDM8, PRKAA2, PRRG3, PSMA5, PSMB10, PVT1, QTGAL, RAB3A, RAP1GAP, RARB, RBBP9, RFC1, RGS12, RNF5, RNGTT, RPL27, RPL32, RPL39, RPL41, RPLP2, RPN1, RPS15, RPS24,
RPS27, RPS4X, RTEL1, RUNDC3B, SCAND2P, SCN10A, SEC61G, SEMA3D, SH2D3C, SHOX, SLC15A1, SLC16A3, SLC1A4, SLC22A14, SLC22A2, SMOX, SNAP25, SOX15, SPIDR, SPN, SPTLC3, SRR, SSTR1, STAB2, STEEP1,
SYNJ1, TAS2R4, TASL, TBC1D2B, TBX2, TESPA1, TEX13A, TEX13B, THAP3, THRA, TLX1, TLX2, TMCO1, TMEM212, TMEM238L, TMLHE, TNP1, TPRKB, TPSG1, TRBV10-2, TRIM48, TTC21B, TTI2, UBE2B, UCP3,
UPK3A, USP22, USP53, VSX1, VWA7, WDR25, WDR59, WFDC8, WRN, WSCD2, ZBP1, ZBTB22, ZBTB32, ZBTB7A, ZC2HC1C, ZFP64, ZNF174, ZNF205-AS1, ZNF324B, ZNF385D, ZNF556, ZNF839, ZNRF4, ZPR1P1, ZSWIM1

Down-regulated or lower (300):
FKRP, SLC13A4, NFYA, TUBA1B, EXOC6B, ANKRD34C, QSER1, TNFSF15, MSX2, SMPDL3B, DPY19L1P1, MNS1, ICAM1, ABCA6, CCDC144A, CFAP74, SIRT6, OSBPL7, TMEM121, PODXL2, KCNV2, RASGRF1, ZIC4, PARP1, COL19A1,
SRSF1, API5, XYLB, MAGEC2, IL1RAPL1, MRPS2, SPO11, ZBTB6, NACA2, RBMXL2, OGA, THAP9, MGC13053, USH2A, PREX2, INSL6, FBXO4, NAP1L4, NDUFAF5, GFRA3, OR7A10, PIDD1, PURG, DNASE2B, OSGIN2,
U2AF2, TAF6L, RXFP3, LCOR, GPR50, ALOXE3, CALCR, ASCL3, HJURP, CDK9, GAN, GGA2, TULP2, RPAP1, DRD3, ADAM2, HTR1D, ZNF355P, C22orf46P, ANKRD7, H4C8, LDHAL6B, PAX4, SERPINA3, MAP2K5,
CDY1, SNORA21, RPL7A, FAM32A, PAX9, EXTL3, GLRA1, MYH15, NECAP2, KIF24, ACSS3, GJA9, SCIN, PSMB5, PRDM4, KCNAB3, ID2B, ARPIN, ANKRD55, GLRA3, NUCLEOLIN, VDAC1, HNRNPA3P1, RASAL2, RRM2,
CYLC1, RAD51, ZNF407, CADPS, PPIA, ASMT, PAPOLB, SPR, TRMT9B, RFPL1, RPS17, HCFC2, ELK4, SNRNP200, TDRKH, NR6A1, PNPLA2, ANKRD36BP2, LINC00837, RNF8, BTNL2, LTB4R, NUP188, ADAM5, BMP4,
FNDC8, KANK1, ERCC3, FBXO38, LOC441601, SIX6, MAGEB3, PRP4K, RBM34, PCDHGA11, C3orf36, CFL1, OR7C1, CRHR2, CHD1L, TXNRD2, ADCY10, RAD17, ANKLE2, ZNF79, CLCA3P, PARD6B, CMKLR2, KRT36, ACSM1,
TBC1D30, LMAN2, OAZ3, TRIM62, ABCB11, MAP3K9, CTNNA1, DMC1, CDK13, ZNF208, SETDB1, EMSY, PCOLCE2, DUSP6, SURF2, SERPINB13, HPSE2, PABPN1, GLE1, PPM1G, NGDN, PRO2964, LOC729164, EIF4G2, CBLN1,
CADM4, MYO7A, SRCAP, PI4KB, PRPS1L1, H3-4, CAMSAP1, RAB3GAP1, TCHH, TAS2R7, CYLC2, PLEKHH3, CNTN6, ODF1, PIK3R4, CCT8L2, LIMD1, CATSPERB, SNTG2, NPBWR2, HPS6, TNN, ADAM30, PKN2, GFM1,
RPL6, ZNF510, LRAT, ZFP36, ANKEF1, PSMD4, ADAM18, TEX12, OBP2A, JAK3, MGAT4A, MYO7B, GALR1, IL17A, ARHGEF26, SQSTM1, GHRHR, UBQLN3, ACRV1, GNRHR, ZNF24, GH2, PIWIL2, RFWD3, NENF,
GARNL3, VPS50, OR7A17, KNL1, USP49, FGF12, CATSPERG, GPATCH3, MC5R, VPS72, TLL2, MRPS12, ZNF710, LOC100287483, KLF8, PTTG2, CBL, IFNA8, TOP3A, ZFY, MYH14, LONRF3, MED20, HEXA-AS1, ZNF480,
RARS2, P2RX3, SAA3P, SARDH, RNF25, ZBTB3, ZNF80, CELF1, PEX16, MAP3K1, SLC25A31, MLNR, MAPRE2, CBLB, TEX41, GRK4, EDRF1, RAB7A, AP4E1, ART4, CANX, MYL7, SIGLEC6, KIDINS220, GRIK3,
KRT9, PRKN, CERS2, PTPRJ, ADI1, SLC4A10, RIPK1, ULBP1, ZNF696, PCDH11X, ELOA2, DHRS12, POU1F1, MYEF2, CRYBA1, PPEF2, SMARCC1, MLLT10, TRAV8-3, PHLPP2, OTUD7B, ETV3, CD28, MINDY2, LOC1720

Set: ABCF1 knockdown 96h HT29
